BC-40-TU13_0.01uM
Homo sapiens, Harmonizome dataset NIBR DRUG-seq U2OS MoA Box Gene Expression Profiles

Dose=0.01uM, N-(4-(4-Methyl-1-piperazinyl)phenyl)-9-acridinamine, alpha2C-Adrenoceptor Antagonists;ADRA2C antagonist targeting ADRA2C (Novartis, 540335)

Link: https://pubchem.ncbi.nlm.nih.gov/compound/540335
Set type: drug perturbation
Association: gene-drug perturbation associations by differential expression of gene following drug perturbation
Measurement: gene expression by RNA-seq

Increased expression (8):
RPL37A, FAU, RPL41, C19orf33, ELOB, COX8A, RPL38, COX6B1

Decreased expression (4):
NFKBIA, SPG21, SCPEP1, ARF6
